Organism: Homo sapiens
Source: Harmonizome dataset Tahoe Therapeutics Tahoe 100M Perturbation Atlas
Set type: drug perturbation
Association: gene-drug perturbation associations by differential expression of gene following drug perturbation
Measurement: gene expression by RNA-seq

Increased expression (100):
MTSS1, MEF2A, PLEC, MSN, TRIO, CEMIP, MYOF, KIAA1217, ASPH, PODXL, SLCO4A1, MBNL1, SMAD3, MYH9, LAMA5, RICTOR, GPRC5A, TGM2, PRELID2, HSD17B2, NCOR2, AOPEP, SMYD3, NDRG1, MACF1,
ST3GAL6, AKAP13, BCL2L1, DOK5, FOXO1, NAV2, JAG1, CDKN2A, SH3PXD2A, FOXP1, HIVEP3, PTK2, CD44, KCNK1, DST, RAD51B, TINAGL1, SLK, PCDH1, KCNMA1, ESYT2, DOCK5, RERE, CUL4B, FNDC3B,
OGA, TPM3, ARRDC3, LMO7, XPO1, SLC5A3, OGT, ITGA3, RIN2, PHLDA1, HERC3, SEPTIN9, SEMA4B, HSP90AA1, EPHA2, NAB1, HIVEP2, ZNF292, HNRNPU, DOCK4, ANO6, FTH1, DIDO1, UBA6, FN1,
GBE1, TBC1D8, TBC1D5, MEGF6, NECTIN1, PPP4R1, SMG1, ANXA11, SLC2A1, CAPRIN2, ACTN4, BCAR3, BMAL2, UHRF2, PPFIBP1, YAP1, ANKRD28, PCCA, ABTB2, ITGB4, KIF16B, PALM2AKAP2, PDK3, ARHGAP23, TENT5A

Decreased expression (100):
- TIMP3 (TIMP metallopeptidase inhibitor 3)
- CD55 (CD55 molecule (Cromer blood group))
- HSPA5 (heat shock protein family A (Hsp70) member 5)
- PTMA (prothymosin alpha)
- TMSB10 (thymosin beta 10)
- GAPDH (glyceraldehyde-3-phosphate dehydrogenase)
- HSP90B1 (heat shock protein 90 beta family member 1)
- AHNAK (AHNAK nucleoprotein)
- S100A10 (S100 calcium binding protein A10)
- CLU (clusterin)
- ALCAM (activated leukocyte cell adhesion molecule)
- ARL6IP1 (ARL6 interacting reticulophagy regulator 1)
- GNAS (GNAS complex locus)
- PHLDB2 (pleckstrin homology like domain family B member 2)
- DPYD (dihydropyrimidine dehydrogenase)
- B2M (beta-2-microglobulin)
- RPS21 (ribosomal protein S21)
- LMNA (lamin A/C)
- RPS8 (ribosomal protein S8)
- IGF2 (insulin like growth factor 2)
- CANX (calnexin)
- TMSB4X (thymosin beta 4 X-linked)
- MT2A (metallothionein 2A)
- EMP1 (epithelial membrane protein 1)
- GARS1 (glycyl-tRNA synthetase 1)
- HLA-E (major histocompatibility complex, class I, E)
- TPT1 (tumor protein, translationally-controlled 1)
- CALU (calumenin)
- HERC4 (HECT and RLD domain containing E3 ubiquitin protein ligase 4)
- SCD (stearoyl-CoA desaturase)
- MARCKS (myristoylated alanine rich protein kinase C substrate)
- HLA-B (major histocompatibility complex, class I, B)
- LMAN1 (lectin, mannose binding 1)
- RPS6 (ribosomal protein S6)
- ABI3BP (ABI family member 3 binding protein)
- FLNB (filamin B)
- CAVIN1 (caveolae associated protein 1)
- HM13 (histocompatibility minor 13)
- PRSS23 (serine protease 23)
- EIF2S2 (eukaryotic translation initiation factor 2 subunit beta)
- MECOM (MDS1 and EVI1 complex locus)
- SQLE (squalene epoxidase)
- RPS19 (ribosomal protein S19)
- RPL12 (ribosomal protein L12)
- ZC3HAV1 (zinc finger CCCH-type containing, antiviral 1)
- RPLP1 (ribosomal protein lateral stalk subunit P1)
- MORF4L2 (mortality factor 4 like 2)
- CAV1 (caveolin 1)
- EIF1 (eukaryotic translation initiation factor 1)
- CALR (calreticulin)
- THBD (thrombomodulin)
- ATP1B1 (ATPase Na+/K+ transporting subunit beta 1)
- SH3BGRL3 (SH3 domain binding glutamate rich protein like 3)
- CD9 (CD9 molecule)
- RPL11 (ribosomal protein L11)
- S100A2 (S100 calcium binding protein A2)
- KRT17 (keratin 17)
- ARPC5 (actin related protein 2/3 complex subunit 5)
- ADAMTS6 (ADAM metallopeptidase with thrombospondin type 1 motif 6)
- TAX1BP1 (Tax1 binding protein 1)
- PDLIM5 (PDZ and LIM domain 5)
- S100A11 (S100 calcium binding protein A11)
- GOLGA4 (golgin A4)
- COPB1 (coat protein complex I subunit beta 1)
- RPLP2 (ribosomal protein lateral stalk subunit P2)
- S100A6 (S100 calcium binding protein A6)
- HDLBP (high density lipoprotein binding protein)
- RPL8 (ribosomal protein L8)
- VDAC1 (voltage dependent anion channel 1)
- S100A9 (S100 calcium binding protein A9)
- IFITM3 (interferon induced transmembrane protein 3)
- FSCN1 (fascin actin-bundling protein 1)
- WASF2 (WASP family member 2)
- PGK1 (phosphoglycerate kinase 1)
- MT1X (metallothionein 1X)
- CNRIP1 (cannabinoid receptor interacting protein 1)
- BZW1 (basic leucine zipper and W2 domains 1)
- S100A4 (S100 calcium binding protein A4)
- GFPT1 (glutamine--fructose-6-phosphate transaminase 1)
- LDHA (lactate dehydrogenase A)
- LGALS1 (galectin 1)
- SEC31A (SEC31 homolog A, COPII component)
- SF3B2 (splicing factor 3b subunit 2)
- RPL32 (ribosomal protein L32)
- RACK1 (receptor for activated C kinase 1)
- RPL34 (ribosomal protein L34)
- RPS3 (ribosomal protein S3)
- IL1RAPL1 (interleukin 1 receptor accessory protein like 1)
- TAF1D (TATA-box binding protein associated factor, RNA polymerase I subunit D)
- MYL12A (myosin light chain 12A)
- TAGLN2 (transgelin 2)
- RPL26 (ribosomal protein L26)
- ANKHD1 (ankyrin repeat and KH domain containing 1)
- ZCCHC7 (zinc finger CCHC-type containing 7)
- ANO1 (anoctamin 1)
- SERPINE1 (serpin family E member 1)
- DUSP6 (dual specificity phosphatase 6)
- RPS27A (ribosomal protein S27a)
- RPL7A (ribosomal protein L7a)
- ID1 (inhibitor of DNA binding 1)

Gene set: Altretamine_Hs 766T
Altretamine perturbation in Hs 766T cell line (Tahoe Therapeutics)
